HSPBP1
Homo sapiens, CM4AI KOLF21J CRISPRi Gene Perturbation Atlas, Harmonizome

Up-regulated genes (171):
DDX50, BMF, RTBDN, UGT1A9, CALHM3, C20orf202, OR5B21, ALDOB, GRAP, SLC46A2, PYDC5, FCMR, HAMP, KRT3, UBE2NL, PF4V1, FCER2, H4C14, PLA2G4E, OR5C1, CTSW, ASPDH, SMLR1, SQOR, LGR5,
DQX1, TMPRSS6, SLC25A13, OR10AG1, SLC38A8, GRXCR2, SOCS3, MYO1A, KHDC1L, MT1A, GPAT2, GCM2, CDK11B, SERPINA10, C9orf43, APOC2, RASAL3, SPEM2, LAMP3, NFILZ, SUPT20HL1, MEPE, OR1B1, XKR3, PLIN5,
LCN12, MEIS1, FOXN4, FAM124A, ATP13A5, MGAT4C, CRYGS, APOL6, SMIM35, BRINP3, TREM1, CLDN34, CLEC1A, GBX2, HAS1, FRG2C, SOWAHA, SPATA25, ARPP21, IL2RA, CACNG3, GUCY1A1, GNAT3, SLC22A9, CCER2,
ARHGEF15, ELOA2, GPR150, MMEL1, CPB1, FAM221A, WFDC8, HP, SERPINE3, ORAI3, CD300LF, IL40, APOH, CFAP206, NQO2, OR2J2, LRIT3, EMCN, TMEM71, DSC1, RAMP3, POU3F3, NOX1, AWAT1, LANCL3,
STING1, ASIC4, WDR76, TMEM215, ANGPTL5, COX17, C18orf63, TCF21, XCR1, ZMAT2, FSHR, H2BC1, IFNK, SLC11A1, HIP1R, MAPK11, TINAG, ANKRD30B, SERPINB2, DBX2, LMOD3, ACKR2, CLEC14A, MAGED4B, RAB12,
OR52E5, PENK, SLC51B, OR52A5, RBM23, COXFA4L2, RFC3, SH2D6, SLC17A8, WNT8B, AREG, NMUR1, RGS20, MAP3K19, PDXK, HHATL, SPMIP7, CACNA1S, HTR6, PROZ, GGT5, TBC1D26, CELA3A, KCNK12, ALOXE3,
ERCC6, OR9Q1, LY96, ISLR2, ZNF497, TM9SF2, ITIH6, SLC25A41, BTN1A1, PLEKHH1, SPTB, HOXD10, PTGER4, CYP4F12, ENTHD1, PCDHGA4, UPB1, WFDC9, PTGS1, GIMAP1, FIBCD1
